Set: SMAD3
Organism: Homo sapiens
Source: Harmonizome dataset LINCS L1000 CMAP CRISPR Knockout Consensus Signatures
Set type: gene perturbation
Association: gene-gene associations by differential expression of gene A following perturbation of gene B
Measurement: gene expression by L1000 assay
SMAD family member 3. The protein encoded by this gene belongs to the SMAD, a family of proteins similar to the gene products of the Drosophila gene 'mothers against decapentaplegic' (Mad) and the C. elegans gene Sma. SMAD proteins are signal transducers and transcriptional modulators that mediate multiple signaling pathways. This protein functions as a transcriptional modulator activated by transforming growth factor-beta and is thought to play a role in the regulation of carcinogenesis. [provided by RefSeq, Apr 2009] (NCBI Entrez Gene Database, 4088)
Link: https://ncbi.nlm.nih.gov/gene/4088

Increased expression (249):
APOD, XIC, MMP12, MYB, GNA11, TUBB2A, DENND2D, ENPP2, TFF3, GAPDH, IL2RG, MAGEA3, ERAP2, LCN2, NRN1, CXCL8, KDELR3, PLTP, ATF3, MAGEA12, SERINC5, YWHAH, SLC26A2, ARG1, RGCC,
ATP8B1, EPCAM, LY75, APOBEC3B, TMEM176B, TMEM176A, TOX3, IPO13, MARCKS, PROM1, COL15A1, CCNF, STEAP1, MMP8, COL1A2, TSC22D1, LEF1, MAP2K6, FCGBP, SLC1A3, A2M, GNAQ, CENPU, MS4A12, LGALS9,
PDHX, CCL18, EFNB2, DMD, FAR2, HLA-DQA1, STK39, WFDC2, CD84, HMGCS2, CALML4, EGR1, PRTN3, CCL13, GPNMB, NPRL2, SERPINF1, CEBPB, ZG16, ADAMDEC1, MUC4, TNC, FGL2, CLDN8, ENO2,
RAB25, CAMK2N1, DHRS9, BHLHE41, PJA2, CHPT1, CTSG, COL6A2, EPHX1, NOX1, PAK4, BCLAF1, COG7, RNASE3, FOXC1, SSX1, ADCY1, PRG2, BSPRY, FZD5, NCALD, BPI, PURA, DCT, TPPP3,
CTSS, TFPI2, CTSK, CD200, COBL, TMEM168, SATB2, GARS1, BIK, HNRNPA3, PDP1, MAGEB2, DHDDS, ST18, KLF6, GUCA2A, SLC26A3, CFAP298, NFAT5, MED22, AZU1, GPM6B, PGCKA1, JUN, COL21A1,
IGFBP1, DRC9, TXNIP, CD177, NOTCH3, IRS2, TNFAIP3, APIP, HSPB1, GRB14, ATP6V0C, TFF1, CLCA1, ELANE, NCOA3, ESRP1, ESRP2, NDFIP1, STC1, PTPN3, SKAP2, MAPK1IP1L, EHF, MCOLN1, PEG10,
STEAP3, CERT1, CXCL1, MYO1D, CD3D, UQCRH, KHDRBS3, SLC35A3, DEPP1, DHRS11, EIF1AX, RTN3, TMEM231, INSM1, ENPP4, FOSB, FOXG1, RRP12, LAMA4, ASCL1, PER2, STAG3, AOC1, CD3E, STXBP2,
PECR, ZBBX, TOX, KRAS, UBE2E3, NAMPT, SLC39A4, RUBCNL, ACSM3, TBC1D31, GTPBP8, DCAF16, PRSS21, NIP7, LCP2, SH2D1A, TENT5C, SPINK1, DNAJC6, RCAN1, FABP1, RIMS3, SLIT1, SPAG1, HERPUD1,
DDX42, NR3C2, PLEKHB1, COG5, IL13RA2, PTGFR, ICA1, TRPV2, SOX10, MCF2L, FTO, RAPGEF5, GPA33, VIL1, HAL, SMC1A, KIF14, CCDC86, DNAJC7, PPP1R15A, HACD3, PLPP3, ASRGL1, CAPN9, SHTN1,
MUC16, SLAMF8, TRIB3, FOXJ1, ELAVL4, PCGF1, NR4A3, CD1A, CXCL9, KCNN4, PGLYRP1, IGFBP2, MSX1, DAAM1, RNF130, MUC2, CLCN3, RAD21, CDC16, TEX2, AIM2, CAMP, CCL17, C1QB

Decreased expression (250):
SMAD3, HOPX, TM4SF1, RPS4Y1, CXCL14, ABLIM1, ID1, CLU, FLRT3, SLC38A1, CD44, ADIRF, TIMP1, LGALS1, NELL2, CLIC3, NPY1R, ARID4A, ADO, TUBB6, TBX3, MXRA7, TPD52L2, PBX1, ANPEP,
ELK3, FHL1, LAMP5, ADGRG2, CHST15, MTCL1, KRT7, MN1, DNAJA3, TNNT1, KCNJ16, CD9, SYNM, KCNJ15, CFI, MDK, KRT13, MIR22HG, GPX3, PDGFC, HSPA1A, ZMIZ1, FBXO21, PTGIS, CRYAB,
GRK5, IFI6, UBR7, TAGLN, EPHA2, STK10, IGFBP6, GJA1, RASSF2, ZFPM2, SLC1A1, P3H2, AKR1B10, KRT19, PDGFA, SLCO4A1, CERK, CDC20, PDZK1IP1, S100A2, ZNF185, HSPB8, DNAJB6, PKP1, RTN2,
HBB, ITGAV, LBH, MT1E, CCN2, SERPINB2, FBN2, RIN2, PCP4, NR2F1, FABP4, MMP7, CEP15, WASF1, SORD, BTG2, XYLT1, ACTA1, RHOBTB1, COL14A1, MYL1, GATA6, ALCAM, CSK, IL1RN,
KLHL41, MYOT, LDOC1, ZNF532, LXN, CUX2, SLCO3A1, LMO3, PDE4D, MB, MSN, EMP3, CRABP2, SLC16A2, BMP2, TGFB1, KDM5D, IMPA2, JCAD, SERPINB9, PRKD2, AXL, RFTN1, NSDHL, MYBL1,
TIMM22, ANOS1, LDLRAD4, MYL2, ROBO1, ECM1, SDC4, ZBTB20, DUSP7, KRT18, CALCRL, GGT1, ANXA5, CADM1, KANK1, YTHDF1, SFN, TNNC1, AHNAK2, MT1G, LRRN3, ALDH3A1, ADGRL2, AQP1, COLEC12,
LYPD3, OGN, MT1F, DACH1, DPYSL3, CKM, SAMD4A, GSTA4, MT1M, AOX1, CRISPLD2, CPB1, OBSL1, ARPC4, ZNF512B, SPART, CDC25B, ANXA2, ACAA2, PDZD2, LAMA5, GNG11, EEF1A2, MYBPC1, MARCKSL1,
CD320, KRT8, PRKCI, NTS, GOLGA8A, ABHD6, LAT2, PPP1R16B, TCIRG1, IL32, EIF1AY, KRT6A, PXDN, DCPH1, ID3, ACTC1, LMO2, S100A10, PLIN2, GSPT2, HGF, ALB, WIF1, CERS4, GLIPR1,
SYNPO, APLP2, DHRS3, PLXNB2, TMEM204, TNNI2, TEK, TRIM16, UPP1, AOPEP, KCNE4, DSG3, VEGFC, GNAS, MAGED2, FLNB, HMGCS1, PKIA, SMPX, ACADL, ACSS3, KRT16, IRAK1, BASP1, THBS1,
NRGN, MCUB, CD93, TSPO, NOX4, PCMTD2, C7, LYPD1, DUSP5, DKK2, CSRP3, NACC2, ABCC1, IRF9, DKK3, PENK, CYP1B1, IGF1R, CSGALNACT1, KRT5, AZGP1, TPM2, MT1H, RARRES2, PPBP
